# Human immunodeficiency virus_human_frontal cortex_GDS4358_microbe:137

Organism: Homo sapiens
Source: Enrichr library Microbe Perturbations from GEO
Set type: genes differentially expressed after infection
Resource: http://www.ncbi.nlm.nih.gov/geo/

Up-regulated or higher (335):
ACKR1 ADA2 ADAMTS1 ADGRL4 ADIRF ADM AGL AGTRAP AK3 ANGPT2 ANGPTL4 ANXA5 APLNR APOD APOLD1 AQP1 ARC ARHGAP19 ARHGEF26 ARRDC3 ART3 ASIC3 B2M BAG3 BAMBI
BATF2 BSG BST2 BTG2 BTN3A2 BTN3A3 C11orf96 C17orf58 C1R C1S C3orf70 C7 CAPG CAPN3 CAV1 CCL2 CCN1 CCN2 CCND1 CD99 CDC42EP5 CDH5 CEBPD CFH CFHR1
CFI CH25H CIB1 CLDN5 CLEC3B CLIC4 CLMN CMPK2 CNN3 CNP COL18A1 COL4A1 COL4A2 COL6A2 COL9A3 COXFA4L2 CP CRYL1 CSRNP1 CSRP1 CTBS CYB5R2 CYB5R3 CYBC1 CYP1B1
DAAM2 DAP DCN DDAH2 DDB2 DDR1 DDX60 DEPP1 DSP DTNA DTX3L DUBR DUSP5 DYNLT1 EFEMP1 EFNA1 EGR2 EGR3 EGR4 EIF1AY EMX2 ENTREP1 EPHX1 EPS8 ERBIN
F10 F3 FAM107A FAM177A1 FAM89A FBLN5 FDXR FERMT2 FGF1 FLNA FN1 FOS FOSB FOXC1 FXYD1 FZD6 GADD45A GADD45B GALNT15 GBP1 GBP2 GBP3 GIMAP7 GINS1 GJB2
GLIPR2 GLUD1 GMPR GNG11 GPNMB GPR146 GUSBP15 HAUS6 HBA1 HBG2 HCP5 HEPACAM HERC5 HILPDA HLA-A HLA-B HLA-C HLA-DQA1 HLA-E HLA-F HLA-G HLA-J HMOX1 HSPA2 ID3
IDH2 IFI16 IFI27 IFI35 IFI44 IFI44L IFI6 IFIT1 IFIT2 IFIT3 IFITM1 IFITM2 IFITM3 IGFBP4 IRF7 IRF9 ISG15 JUNB KAT2B KLF5 KLHL32 LEPROT LGALS3 LGALS3BP LINC00623
LINC00844 LINC01094 LINC01102 LIX1 LMOD1 LOC100233156 LOC100272216 LOC100288985 LOC100506828 LOC100506935 LOC285074 LRP10 MAFF MAG MAGT1 MAL MAOA MAP4K4 MATN2 MATN3 MCM2 MDK MED22 MED29 MIR663AHG
MOBP MSN MT-ND6 MVP MX1 MYL9 MYOT NEAT1 NEK7 NMI NOTCH2NLA NPAS4 NUPR1 NXN OAS1 OGN OMD OPALIN OVOS2P P2RX7 PARP12 PARP9 PAX6 PBXIP1 PCK1
PDE4DIP PDLIM1 PHYHD1 PI15 PIR PKN1 PLAAT4 PLEKHH1 PLPP5 PLSCR1 PLSCR4 PPP1R1B PRODH PRSS35 PRTFDC1 PSMB8 PSMB9 PSPH PTGS2 PTP4A3 PTTG1IP RAB34 RBM3 RHOC RHPN2
RNASE4 RNASEH1 ROM1 RPL36 RPL39L RPLP0P6 RPS16P5 RPS26 RPS4Y1 RSAD2 RTEL1 RTP5 S100A16 SCAMP1-AS1 SCARA3 SEPTIN10 SERINC5 SERPINA3 SERPING1 SERTAD2 SGSH SHC1 SLAIN1 SLC26A2 SLC27A3
SLC44A3 SLC47A1 SLPI SNHG1 SNHG17 SP110 SPARC SQOR STARD9 STAT1 STC1 STON2 TAGLN TAGLN2 TAP1 TAPT1-AS1 TARP TEKT4P2 TGFB1I1 TGFBR3 THAP9-AS1 TIMP1 TJP1 TMBIM1 TMEM144
TNFRSF11B TNFSF10 TNS2 TP53INP2 TPD52L1 TPPP3 TRAM2-AS1 TRIM22 TRIM56 TRIM59 TRIP6 TSPAN15 TUBB2B TUBB6 TXNIP UNG USP18 USP9Y VCAM1 VIM VSIR WASF2 WASH2P WLS XAF1
YAP1 YBX3 ZC3HAV1 ZCCHC18 ZCCHC24 ZFP36 ZFP36L1 ZIC1 ZIC2 ZNF367

Down-regulated or lower (264):
GUSBP1, SCN2B, ATP6V1B2, TSTD1, GPRASP2, NEFH, CACYBP, WASIR1, CHN1, SOCS5, NAP1L3, CFAP36, NEFL, TM6SF1, STMN2, SLC30A9, MLLT11, GRB14, NSA2, GLRB, ELMOD1, WIF1, IVNS1ABP, NAP1L5, THY1,
MAP2K4, SNORA71B, VGF, HSPA1B, UBE2V2, ATPSCKMT, RNF149, ATP5MG, KCNV1, RGS4, NDUFV2, HSD11B1, SLC1A6, HSPA6, MEF2C, PCDH8, INA, BASP1, UQCRH, ESRRG, NECAP1, CHAC2, BCAS2, MAL2, CYCS,
MOAP1, TMEM35A, PDP1, ENC1, GJB6, CAP2, SERPINI1, FLJ41455, CALB1, LOC100129361, LOC642852, ZDHHC23, MYO5A, NRSN1, SNX10, GABRA1, DCLK1, LRRTM4, FAM216A, BEX5, IPCEF1, NWD2, EPHA5, SH3GL2, SPHKAP,
XIST, GABBR2, SATB1, COPG2IT1, GABRA5, TAGLN3, HS6ST2, ABRACL, GRIN2A, HS3ST2, NPTX2, CHGB, DAB1, SLC16A14, EEIG2, TMEM178A, ICE1, HSD17B6, RCAN2, SCG2, SUCLA2, ENPP5, MAP7D2, OR12D3, MTX2,
CRH, TYRP1, ERC2, TCEAL7, HSPH1, OSBPL3, SRP19, JAZF1, RXFP1, SERPINH1, CACNA2D3, LOC100286909, TMEM183A, MRPL3, FGF13, HSPA8, UBE2QL1, NPTN, ANO5, OLFM3, GSKIP, SIDT1, ELAVL2, TAC1, G0S2,
DIO2, TAFA1, ACYP1, ARGLU1, GPR158, FAT1, SMS, SCN3B, ZNF239, DNAJA1, FAM13B, IER5, LOC100130360, LGALS1, SYT1, CNTN3, RTN1, LOC285147, SMIM17, PWWP3B, COL5A2, BID, SLC17A6, DCPH1, HSPA4L,
FAHD1, TRHDE, TOGARAM1, EFR3A, SERTM1, LOC100288092, NEUROD6, PCP4L1, RANBP6, LGI1, TSPYL4, CADPS2, KIFAP3, PDK3, ZDBF2, TRAPPC6B, OXR1, SLCO1C1, IARS1, DNAJC6, DPYS, SCOC, HSPE1, SOD1, ATP6V0B,
MAGEE1, GPRASP1, LINC00621, PNMA8A, PNMA1, RNF128, PCSK1, PLK2, PCP4, SLC39A10, VIP, RUMY4, SCG5, AMFR, CNIH3, MRAP2, NDUFB3, PP14571, AMIGO2, VSNL1, FRMPD2B, KLRC1, PLS1, WSB2, RASA1,
PPFIA4, RNF175, ZNF204P, TSPAN13, LRRN3, PEG3, PGM2L1, NCEH1, RPH3A, ZNF385D, SNAP91, EPS15, SYT4, MIR7-3HG, METTL21C, B3GALT2, NKIRAS1, HSP90AA1, EPDR1, NDUFAB1, SMIM43, DNAJB1, NELL2, PLPPR4, PEG3-AS1,
PLCXD3, FSTL5, RASGRP1, AHSA1, NUDT15, DDX1, EFCAB7, SYNGR3, RIT2, RFK, TMEM14A, SPP1, NAP1L2, NME1, CCK, NETO2, GLRX2, RAB9B, HSPA4, MEG8, LIG4, NRN1, PSMD12, ANLN, OR2L13,
TRIB2, LOC283484, DYNLT3, LOC100507455, LOC100288310, ZNF808, CDR1, ARHGEF3, CRYM, DNAJB6, LOC729162, PITPNB, PYGM, PVALB

Study: GDS4358
